Organism: Rattus norvegicus
Source: Enrichr library TG GATES 2020
Set type: genes differentially expressed in rat or human cells and tissues after a compound
Resource: https://toxico.nibiohn.go.jp/english/

Genes (40):
Anxa3 Rsbn1 Fxyd2 Bmpr2 Setd5 Lancl1 Zfhx4 Wfdc2 Rdx Eif3a Esr1 Mapk1ip1l Tspo Nupr1 Zbtb34 Sin3a Ifnar1 Ctdspl2 Cyp17a1 Arsk Psph Slc1a2 Akr1b15 Fcnb Larp4b
Zfp68 Brd10 Cyp26a1 Rhd Isg20 Arhgap5 Eprs1 Ccdc93 Pla1a Eif1a Ahsp Jam2 Xiap Thoc2 Fbxo46

Gene set: 3hr lornoxicam
